# LJP006 A549 24H-PD-0325901-10

Organism: Homo sapiens
Source: Enrichr library LINCS L1000 Chem Pert
Set type: genes differentially expressed after treatment with a drug or compound
Resource: https://clue.io/

Up-regulated or higher (91):
- HMOX1 (heme oxygenase 1)
- ABAT (4-aminobutyrate aminotransferase)
- IL32 (interleukin 32)
- GADD45B (growth arrest and DNA damage inducible beta)
- DEPP1 (DEPP autophagy regulator 1)
- POR (cytochrome p450 oxidoreductase)
- COLEC12 (collectin subfamily member 12)
- VWA5A (von Willebrand factor A domain containing 5A)
- ATP9A (ATPase phospholipid transporting 9A)
- RARRES1 (retinoic acid receptor responder 1)
- EFEMP1 (EGF-like fibulin extracellular matrix protein 1)
- ANK3 (ankyrin 3)
- DUSP14 (dual specificity phosphatase 14)
- COBL (cordon-bleu WH2 repeat protein)
- HOXA5 (homeobox A5)
- PHYH (phytanoyl-CoA 2-hydroxylase)
- EFNA1 (ephrin A1)
- COL1A1 (collagen type I alpha 1 chain)
- NDRG1 (N-myc downstream regulated 1)
- DNAJB2 (DnaJ heat shock protein family (Hsp40) member B2)
- CDKN1C (cyclin dependent kinase inhibitor 1C)
- P2RX4 (purinergic receptor P2X 4)
- F13A1 (coagulation factor XIII A chain)
- VSIG4 (V-set and immunoglobulin domain containing 4)
- MINDY1 (MINDY lysine 48 deubiquitinase 1)
- PSMB8 (proteasome 20S subunit beta 8)
- VAT1 (vesicle amine transport 1)
- ATF3 (activating transcription factor 3)
- GLUL (glutamate-ammonia ligase)
- CLU (clusterin)
- HLA-G (major histocompatibility complex, class I, G)
- LGALS8 (galectin 8)
- DDX17 (DEAD-box helicase 17)
- COL9A3 (collagen type IX alpha 3 chain)
- COL4A2 (collagen type IV alpha 2 chain)
- TSKU (tsukushi, small leucine rich proteoglycan)
- BPIFA1 (BPI fold containing family A member 1)
- DDR1 (discoidin domain receptor tyrosine kinase 1)
- PIEZO2 (piezo type mechanosensitive ion channel component 2)
- PDZK1IP1 (PDZK1 interacting protein 1)
- PBXIP1 (PBX homeobox interacting protein 1)
- LAMA3 (laminin subunit alpha 3)
- MCAM (melanoma cell adhesion molecule)
- GSTT1 (glutathione S-transferase theta 1)
- SLC35A3 (solute carrier family 35 member A3)
- WDTC1 (WD and tetratricopeptide repeats 1)
- SCARB1 (scavenger receptor class B member 1)
- SULT1A1 (sulfotransferase family 1A member 1)
- WFDC1 (WAP four-disulfide core domain 1)
- TMT1A (thiol methyltransferase 1A)
- HLA-B (major histocompatibility complex, class I, B)
- HMG20B (high mobility group 20B)
- TGFBR3 (transforming growth factor beta receptor 3)
- SYNGR3 (synaptogyrin 3)
- SDC4 (syndecan 4)
- HLA-F (major histocompatibility complex, class I, F)
- CX3CL1 (C-X3-C motif chemokine ligand 1)
- SLC11A2 (solute carrier family 11 member 2)
- SOX4 (SRY-box transcription factor 4)
- CRYAB (crystallin alpha B)
- TLE2 (TLE family member 2, transcriptional corepressor)
- SORBS2 (sorbin and SH3 domain containing 2)
- COL4A1 (collagen type IV alpha 1 chain)
- FOXO4 (forkhead box O4)
- P4HTM (prolyl 4-hydroxylase, transmembrane)
- BST2 (bone marrow stromal cell antigen 2)
- ORAI3 (ORAI calcium release-activated calcium modulator 3)
- DDX3Y (DEAD-box helicase 3 Y-linked)
- PLEKHB1 (pleckstrin homology domain containing B1)
- TNFSF13 (TNF superfamily member 13)
- GLS (glutaminase)
- FUCA1 (alpha-L-fucosidase 1)
- RETREG1 (reticulophagy regulator 1)
- SERPINE1 (serpin family E member 1)
- TXNIP (thioredoxin interacting protein)
- DRC9 (dynein regulatory complex subunit 9)
- NEBL (nebulette)
- HLA-C (major histocompatibility complex, class I, C)
- RAB9A (RAB9A, member RAS oncogene family)
- ITGA5 (integrin subunit alpha 5)
- LDOC1 (LDOC1 regulator of NFKB signaling)
- RNASE1 (ribonuclease A family member 1, pancreatic)
- ABHD4 (abhydrolase domain containing 4, N-acyl phospholipase B)
- TTC39A (tetratricopeptide repeat domain 39A)
- SHTN1 (shootin 1)
- HSPB8 (heat shock protein family B (small) member 8)
- SERPINA3 (serpin family A member 3)
- SULT1A2 (sulfotransferase family 1A member 2)
- TRAM2 (translocation associated membrane protein 2)
- SCGB1A1 (secretoglobin family 1A member 1)
- SOD2 (superoxide dismutase 2)

Down-regulated or lower (82):
- ANXA1 (annexin A1)
- BCAT1 (branched chain amino acid transaminase 1)
- BIRC5 (baculoviral IAP repeat containing 5)
- BRCA1 (BRCA1 DNA repair associated)
- CAD (carbamoyl-phosphate synthetase 2, aspartate transcarbamylase, and dihydroorotase)
- CAV1 (caveolin 1)
- CCND1 (cyclin D1)
- CCNF (cyclin F)
- CD200 (CD200 molecule)
- CDC20 (cell division cycle 20)
- CDC25A (cell division cycle 25A)
- CDC6 (cell division cycle 6)
- CDC7 (cell division cycle 7)
- CDK1 (cyclin dependent kinase 1)
- CEACAM1 (CEA cell adhesion molecule 1)
- CEACAM8 (CEA cell adhesion molecule 8)
- CEP15 (centrosomal protein 15)
- CHGB (chromogranin B)
- CHI3L1 (chitinase 3 like 1)
- CRISP3 (cysteine rich secretory protein 3)
- CXCL12 (C-X-C motif chemokine ligand 12)
- CXCL14 (C-X-C motif chemokine ligand 14)
- CXCL9 (C-X-C motif chemokine ligand 9)
- DEFA4 (defensin alpha 4)
- DLGAP5 (DLG associated protein 5)
- DSCC1 (DNA replication and sister chromatid cohesion 1)
- DTL (denticleless E3 ubiquitin protein ligase adapter)
- DUSP4 (dual specificity phosphatase 4)
- DUSP6 (dual specificity phosphatase 6)
- ELK3 (ETS transcription factor ELK3)
- ETV1 (ETS variant transcription factor 1)
- FANCI (FA complementation group I)
- FEN1 (flap structure-specific endonuclease 1)
- GINS1 (GINS complex subunit 1)
- GINS2 (GINS complex subunit 2)
- GMNN (geminin DNA replication inhibitor)
- GOLM1 (golgi membrane protein 1)
- HELLS (helicase, lymphoid specific)
- HMGA2 (high mobility group AT-hook 2)
- ID1 (inhibitor of DNA binding 1)
- IFRD2 (interferon related developmental regulator 2)
- IGL (immunoglobulin lambda locus)
- IL13RA2 (interleukin 13 receptor subunit alpha 2)
- ITGB5 (integrin subunit beta 5)
- KIF18B (kinesin family member 18B)
- LIG1 (DNA ligase 1)
- MARCKS (myristoylated alanine rich protein kinase C substrate)
- MCM2 (minichromosome maintenance complex component 2)
- MMP9 (matrix metallopeptidase 9)
- MPO (myeloperoxidase)
- NPY (neuropeptide Y)
- NRIP1 (nuclear receptor interacting protein 1)
- NT5E (5'-nucleotidase ecto)
- ODC1 (ornithine decarboxylase 1)
- OIP5 (Opa interacting protein 5)
- PAK1IP1 (PAK1 interacting protein 1)
- PCSK1 (proprotein convertase subtilisin/kexin type 1)
- PDE4B (phosphodiesterase 4B)
- PFAS (phosphoribosylformylglycinamidine synthase)
- PFKFB3 (6-phosphofructo-2-kinase/fructose-2,6-biphosphatase 3)
- PHLDA1 (pleckstrin homology like domain family A member 1)
- PKIA (cAMP-dependent protein kinase inhibitor alpha)
- POLE2 (DNA polymerase epsilon 2, accessory subunit)
- PRIM1 (DNA primase subunit 1)
- PTPN12 (protein tyrosine phosphatase non-receptor type 12)
- RFC3 (replication factor C subunit 3)
- RGS2 (regulator of G protein signaling 2)
- RRM2 (ribonucleotide reductase regulatory subunit M2)
- SPRY2 (sprouty RTK signaling antagonist 2)
- ST3GAL5 (ST3 beta-galactoside alpha-2,3-sialyltransferase 5)
- STEAP1 (STEAP family member 1)
- TFAP2B (transcription factor AP-2 beta)
- TFPI2 (tissue factor pathway inhibitor 2)
- TIPIN (TIMELESS interacting protein)
- TMEM158 (transmembrane protein 158)
- TMEM97 (transmembrane protein 97)
- TSPAN4 (tetraspanin 4)
- TYMS (thymidylate synthetase)
- UBE2C (ubiquitin conjugating enzyme E2 C)
- VCAN (versican)
- VRK1 (VRK serine/threonine kinase 1)
- ZWINT (ZW10 interacting kinetochore protein)
